Tirabrutinib_HepG2/C3A
Homo sapiens, Harmonizome dataset Tahoe Therapeutics Tahoe 100M Perturbation Atlas

Tirabrutinib perturbation in HepG2/C3A cell line (Tahoe Therapeutics)

Set type: drug perturbation
Association: gene-drug perturbation associations by differential expression of gene following drug perturbation
Measurement: gene expression by RNA-seq

Increased expression (100):
FN1, AKAP12, MAML2, FNDC3B, SAMD4A, SLC38A2, DCBLD2, PLIN2, EHBP1, SPTBN1, AHSG, ASPH, EEF2, KRT8, GBE1, DOCK4, ENO1, MAGI2, GMDS, FRMD5, DST, STK17A, NPAS2, FAT1, DLC1,
MBNL2, PTPRM, ATP1A4, AHR, TNS1, ATP10A, PLOD2, PTTG1IP, ZFP36L1, FMNL2, VCL, SNTB1, BNIP3, SORL1, PRAG1, LDHA, TM4SF1, RPS6KA3, ROBO1, NHSL1, ATXN1, SCN9A, KIF1B, RASGRF2, MAP4K3,
DSPP, FBF1, TBC1D8, PEG3, ELL2, RPL4, ADGRG6, TMEM123, TPM4, ZHX2, POTEF, OSBPL10, LRMDA, ARFGEF3, ARHGAP26, EEF1A1, BHLHE40, RALGAPA2, ITPR3, AGO2, WDFY2, EPAS1, HOOK2, CP, FILIP1L,
PRELID2, ZMYND8, HMGA1, NDRG1, SOX5, CLIC1, NEDD9, MTUS1, SRGAP1, KIZ, ESYT2, ERO1A, ITPR2, OSBPL3, PHF3, UACA, DISC1, RPL3, ARHGAP9, KDM7A, SBF2, PTPRN2, SLC20A2, LMCD1, GK

Decreased expression (100):
SERPINA1, APOB, C3, IGFBP1, SERPINE1, MT2A, RPS6, TPT1, IGF2, RPS12, RPL11, RBM39, CCL20, RPS8, DHRS2, RPL37A, TNFSF14, RRBP1, HSP90B1, RPS24, ITGA2, SOD2, SVIL, RPS2, DDIT4,
RPL26, RPLP1, RPS19, HSP90AA1, RPL9, PABPC1, ZFAND3, RPLP2, NAP1L1, ICAM1, APOE, RPL7, RPS3, KDM3A, B2M, GAPDH, RPL19, RPL38, PTMA, MRTFA, LCN2, CFB, PNRC1, DNAJC1, PLCB1,
FTL, MED13L, RPLP0, TRIM26, RPL12, JMJD1C, OLA1, GPC3, RPS27A, RPL23, RBM25, CPE, ZFR, RPS13, UBXN4, SMAD3, MLLT10, EIF5B, ABCA5, PAPOLA, SPAG9, NUCKS1, KTN1, RPL36, RPL5,
BMPR2, NCKAP1, RPL31, RPS21, PRPF40A, RPL34, RPS16, RPS29, SELENOP, HIF1A, NFKBIA, RPL32, DHRS3, RPL17-C18orf32, FXR1, STAU1, MKLN1, RSL1D1, RPS5, EIF1, RAB1A, SOS1, RPL30, RPL10A, NAMPT
